Organism: Homo sapiens
Source: Harmonizome dataset LINCS L1000 CMAP Signatures of Differentially Expressed Genes for Small Molecules
Set type: small molecule perturbation
Association: gene-small molecule associations by differential expression of gene following small molecule perturbation
Measurement: gene expression by L1000 assay

Increased expression (49):
LOX, SULF1, BLVRB, MDFIC, GPX2, ADM, AKR1C2, TNFSF10, JCHAIN, MAP1B, EPS8, GCLM, MARCKS, ABCB6, AKR1C1, NQO1, CYP1B1, ITGBL1, MTMR11, CX3CR1, VCAM1, ANO10, DSP, PBX1, CD24,
CA2, IGHM, AKR1B10, HMOX1, ATP9A, CD36, ABCC5, SERPINB9, FABP4, ABCC3, AKR1C3, 1060P11.3, GCLC, ABHD4, CRABP2, SIRT3, CBR1, ALDH3A1, TXNRD1, VCAN, CA12, SLC7A11, ID1, UCHL1

Decreased expression (10):
- AQP3 (aquaporin 3 (Gill blood group))
- FABP5 (fatty acid binding protein 5)
- FXYD3 (FXYD domain containing ion transport regulator 3)
- IGFBP2 (insulin like growth factor binding protein 2)
- IGFBP7 (insulin like growth factor binding protein 7)
- KIF5C (kinesin family member 5C)
- LAMP5 (lysosome associated membrane protein 5)
- MAGEA3 (MAGE family member A3)
- QDPR (quinoid dihydropteridine reductase)
- TSPAN8 (tetraspanin 8)

Gene list: BRD-K61033289_15-Deoxy-?12,14-prostaglandin J2_VCAP_24.0_h_10.0_um
